# CRCGN012_HEPG2_24H:K16

Organism: Homo sapiens
Source: Harmonizome dataset Carcinogenome Chemical Perturbation Carcinogenicity Signatures
Set type: small molecule perturbation
Association: gene-small molecule perturbation associations by differential expression of gene following small molecule perturbation
Measurement: gene expression by L1000 assay

a-1,2,3,4,5,6-hexachlorocyclohexane 5.05 um perturbation at 24 h in HEPG2 (Carcinogenome)

Increased expression (37):
P4HTM RPL39L CSK INPP4B CHMP6 E2F2 LCN2 FCHO1 HERC6 ST3GAL5 CXCR4 MLLT11 ADRB2 NR1H2 IKZF1 MSRA EPHB2 PLSCR1 RPP38 NOTCH1 CBR3 KCNK1 CYCS HSPA1A STK10
MOK EPHA3 ST6GALNAC5 CHN1 GOLPH3 PCNA DAGLA SRC NMU EHD4 TMEM40 KLK8

Decreased expression (22):
CDC20, IARS2, NGRN, CDC25B, ZNF586, CCNB2, CDKN1B, ERBB2, CCDC86, OXA1L, MAP4K4, GNAS, PRPF19, CD99, NOP53, TESK2, FOLH1, SESN1, HECTD3, SPAG4, RPS5, EIF2AK1
